Organism: Homo sapiens
Source: Harmonizome dataset Tahoe Therapeutics Tahoe 100M Perturbation Atlas
Set type: drug perturbation
Association: gene-drug perturbation associations by differential expression of gene following drug perturbation
Measurement: gene expression by RNA-seq

Increased expression (100):
IGF2 GAPDH TPT1 AKAP12 EFNA5 STC1 EGFR ITGA2 TMSB10 ERC2 PDE4D CD55 RPS12 RPS8 IMMP2L RPL15 RPL37A LMO7 TM4SF1 GBE1 GOLGA4 BCAR3 MT2A LAMC2 MBD5
PRKCA MYCBP2 STAT6 TPM4 FNDC3B PHLDA1 FLNB DTNA RPS3 SOS1 RPS27A SEMA3C DLG1 MXD1 KIAA1328 CLIP1 SCAF11 SIPA1L3 PPARD EIF1 BACE2 LPIN2 HDAC9 F3 DNAAF9
NKD1 METTL15 RPL38 MAP1B SMC5 FTH1 MCL1 C3 ELL2 RPL31 CAPN2 SUPT3H TAS2R14 SECISBP2L BPTF KIF5B KYNU FAM177A1 RPS20 RPL37 PTPRN2 RBM39 MYL12A AKAP9 SPARC
PTMA NR3C1 ENO1 APBB2 RAB7A RPS15 RPL26 RPL36 SEPTIN9 FHIT SACK1A KDM3B RPS13 FER RPL35A NALF1 DOCK4 KCNMA1 COL6A3 TBC1D5 CEACAM5 HLA-A MYO9B NBEA RPS23

Decreased expression (100):
- GRB10 (growth factor receptor bound protein 10)
- NCOA3 (nuclear receptor coactivator 3)
- MMAB (metabolism of cobalamin associated B)
- ERRFI1 (ERBB receptor feedback inhibitor 1)
- BTG1 (BTG anti-proliferation factor 1)
- PTPN12 (protein tyrosine phosphatase non-receptor type 12)
- TRA2A (transformer 2 alpha homolog)
- KMT2C (lysine methyltransferase 2C)
- SCD (stearoyl-CoA desaturase)
- ATOSA (atos homolog A)
- NAMPT (nicotinamide phosphoribosyltransferase)
- ERO1A (endoplasmic reticulum oxidoreductase 1 alpha)
- HMGCS1 (3-hydroxy-3-methylglutaryl-CoA synthase 1)
- GPCPD1 (glycerophosphocholine phosphodiesterase 1)
- MKLN1 (muskelin 1)
- MYO1E (myosin IE)
- EPSTI1 (epithelial stromal interaction 1)
- FTL (ferritin light chain)
- KMT2E (lysine methyltransferase 2E (inactive))
- ANXA1 (annexin A1)
- RPS6KA3 (ribosomal protein S6 kinase A3)
- CTNNA1 (catenin alpha 1)
- RIOK3 (RIO kinase 3)
- TBL1XR1 (TBL1X/Y related 1)
- SRPK2 (SRSF protein kinase 2)
- ACBD3 (acyl-CoA binding domain containing 3)
- MTUS1 (microtubule associated scaffold protein 1)
- EPS8 (EGFR pathway substrate 8, signaling adaptor)
- TNFRSF10B (TNF receptor superfamily member 10b)
- RAB11FIP1 (RAB11 family interacting protein 1)
- YWHAZ (tyrosine 3-monooxygenase/tryptophan 5-monooxygenase activation protein zeta)
- GPRC5A (G protein-coupled receptor class C group 5 member A)
- KAT6B (lysine acetyltransferase 6B)
- HSP90AA1 (heat shock protein 90 alpha family class A member 1)
- FDPS (farnesyl diphosphate synthase)
- SNX9 (sorting nexin 9)
- WDR26 (WD repeat domain 26)
- PDIA3 (protein disulfide isomerase family A member 3)
- BAZ2A (bromodomain adjacent to zinc finger domain 2A)
- IQGAP1 (IQ motif containing GTPase activating protein 1)
- RPL23 (ribosomal protein L23)
- HIVEP2 (HIVEP zinc finger 2)
- KRT17 (keratin 17)
- MDM2 (MDM2 proto-oncogene)
- HSP90B1 (heat shock protein 90 beta family member 1)
- KDM3A (lysine demethylase 3A)
- RBPJ (recombination signal binding protein for immunoglobulin kappa J region)
- ZMYND8 (zinc finger MYND-type containing 8)
- USP3 (ubiquitin specific peptidase 3)
- ANXA2 (annexin A2)
- GCC2 (GRIP and coiled-coil domain containing 2)
- RAD23B (RAD23 nucleotide excision repair protein B)
- CCDC6 (coiled-coil domain containing 6)
- S100A8 (S100 calcium binding protein A8)
- CCNL1 (cyclin L1)
- LAMB3 (laminin subunit beta 3)
- EGLN3 (egl-9 family hypoxia inducible factor 3)
- TPD52 (tumor protein D52)
- ARHGAP21 (Rho GTPase activating protein 21)
- TMEM123 (transmembrane protein 123)
- MIS18BP1 (MIS18 binding protein 1)
- TANC1 (tetratricopeptide repeat, ankyrin repeat and coiled-coil containing 1)
- SREBF2 (sterol regulatory element binding transcription factor 2)
- IFIT2 (interferon induced protein with tetratricopeptide repeats 2)
- NHSL1 (NHS like 1)
- LPP (LIM domain containing preferred translocation partner in lipoma)
- LIMCH1 (LIM and calponin homology domains 1)
- ZNF292 (zinc finger protein 292)
- ATP2C2 (ATPase secretory pathway Ca2+ transporting 2)
- UBR5 (ubiquitin protein ligase E3 component n-recognin 5)
- ZFAND3 (zinc finger AN1-type containing 3)
- GCLC (glutamate-cysteine ligase catalytic subunit)
- SLMAP (sarcolemma associated protein)
- PTBP3 (polypyrimidine tract binding protein 3)
- IGFBP3 (insulin like growth factor binding protein 3)
- TNPO1 (transportin 1)
- DST (dystonin)
- SND1 (staphylococcal nuclease and tudor domain containing 1)
- BBX (BBX high mobility group box domain containing)
- ADAM17 (ADAM metallopeptidase domain 17)
- CYP51A1 (cytochrome P450 family 51 subfamily A member 1)
- GPC6 (glypican 6)
- ARID4B (AT-rich interaction domain 4B)
- DDX60 (DExD/H-box helicase 60)
- USP15 (ubiquitin specific peptidase 15)
- DENND1A (DENN domain containing 1A)
- COPA (coat protein complex I subunit alpha)
- PDE3A (phosphodiesterase 3A)
- PPIG (peptidylprolyl isomerase G)
- PTK2 (protein tyrosine kinase 2)
- HNRNPC (heterogeneous nuclear ribonucleoprotein C)
- P4HA1 (prolyl 4-hydroxylase subunit alpha 1)
- DYRK1A (dual specificity tyrosine phosphorylation regulated kinase 1A)
- UBAP1 (ubiquitin associated protein 1)
- HNRNPD (heterogeneous nuclear ribonucleoprotein D)
- CALR (calreticulin)
- ATP1B1 (ATPase Na+/K+ transporting subunit beta 1)
- TIMP2 (TIMP metallopeptidase inhibitor 2)
- JUP (junction plakoglobin)
- PRRC2C (proline rich coiled-coil 2C)

Gene set: Acetohexamide_NCI-H2122
Acetohexamide perturbation in NCI-H2122 cell line (Tahoe Therapeutics)
